Organism: Homo sapiens
Source: Enrichr library RummaGEO DrugPerturbations 2025
Set type: genes differentially expressed after treatment with a drug or compound
Resource: https://rummageo.com/

Up-regulated or higher (14):
AKR1B1, C1orf116, CX3CR1, DMRTC2, DNAJB1, FOS, FUT1, HROB, LRIG3, MMACHC, SYBU, TEX46, ZAR1L, ZNF735

Down-regulated or lower (9):
- ATP2B4 (ATPase plasma membrane Ca2+ transporting 4)
- C20orf203 (chromosome 20 open reading frame 203)
- JARID2 (jumonji and AT-rich interaction domain containing 2)
- NR0B2 (nuclear receptor subfamily 0 group B member 2)
- NUTM2B (NUT family member 2B)
- PIK3R5 (phosphoinositide-3-kinase regulatory subunit 5)
- PPP1R3B (protein phosphatase 1 regulatory subunit 3B)
- PPP3CA (protein phosphatase 3 catalytic subunit alpha)
- TRIB1 (tribbles pseudokinase 1)

Set: GSE139540 4 V 2 MENADIONE HUMAN
Study: GSE139540
